Organism: Homo sapiens
Source: Enrichr library LINCS L1000 Chem Pert
Set type: genes differentially expressed after treatment with a drug or compound
Resource: https://clue.io/

Up-regulated or higher (81):
ABHD2 ACP1 AKAP8L ANKRD10 ANKRD12 ASMTL ASRGL1 ATG4B ATP11B AURKA BSPRY C5 CAMK2B CAPN1 CASKIN2 CASP8 CBLL1 CCL25 CD81 CDC42 CDHR1 CENPC CEP104 CLCNKB COL8A2
COQ8A CPED1 CRB1 CTF1 CXCL9 DENND2D DICER1 DMAC2 DPF2 DTX3 DVL1 EML3 EP300 EPN2 ERLIN1 FZD7 G6PC2 GABRA6 GADD45A GAPDH GATA3 GREM1 GRID2 HLF HSP90B1
HSPH1 IDUA IFNA2 IGHM ITGA10 JUN KCNK5 LINC00115 MACF1 MAIP1 MELK NPM1 NPRL3 NR0B1 NR0B2 NREP PHGDH PMVK POLD4 PRB1 PSORS1C2 QTGAL RAP2A RFX1 SEC61A2
SNAPC3 SNTB2 TLR5 TMEM258 UBE2L6 ZNF586

Down-regulated or lower (54):
HLA-DMA, ATP2B1, ITGB4, CHD8, ATP5F1D, TP53BP1, CXCL2, ADAMTS7, MAPKAPK2, HTR5A, ALG12, CLN8, COL4A3, IKBKB, EIF5A, ARID5B, BAG4, PSMD9, ACSBG1, ADAR, CALU, GGA1, HBB, UTP25, NALF2,
KYAT3, LINC01565, SEC22B, WSB2, C1orf35, ARHGAP19, CARMIL1, SH3BP5, CPN2, CYSLTR2, AKR1B1, ASMT, ATP9A, WNT7A, RECK, APBA1, FAM149B1, AMDHD2, NUS1P3, HNRNPAB, CELSR3, ATP2A3, ATP2C1, ARHGAP33, ARHGAP22,
RAB3GAP2, CDK10, ATXN2L, ST7

Set: CPC009 HA1E 6H-geldanamycin-10.0
